ZSCAN10
Homo sapiens, CM4AI KOLF21J CRISPRi Gene Perturbation Atlas, Harmonizome

Up-regulated genes (208):
ADGRF5, AGAP2, AK7, AKNAD1, ALX3, ALX4, ARHGAP20, ASIC4, ATP1B2, AUP1, AZGP1, BHLHE40, BIRC3, BSX, C8G, C9orf152, CABP4, CASC3, CBLIF, CBLN3, CCER2, CCR3, CD177, CD5, CD53,
CD82, CDH17, CDK4, CDK5, CELF6, CFB, CHIT1, CLDN14, CLEC1A, CLEC4A, COL6A5, COTL1, COX7B2, COX8C, CREB3L3, CRTC2, CST3, CST7, CUBN, CXorf65, DEFB108B, DEPP1, DERPC, DGCR6, DMBX1,
DNAAF8, DNAJB12, DPEP2, DYNAP, DYTN, E2F7, EBF3, EFCC1, EIF2B4, EIF2S3B, ENAH, ERAP2, FABP12, FAM240C, FAM25A, FAM86B2, FCN1, FGFR1, FNTB, FXYD2, GC, GGN, GJB5, GMFG, GMNC,
GOLGA8M, H3-7, HES2, HHEX, HHLA2, HIC1, HORMAD1, HTR3B, IHH, IL17B, IL17REL, IL1R2, INKA2, IP6K1, ISLR2, ISM2, ITGAD, IZUMO4, KCNJ16, KCNK4, KCNK7, KHDC1L, KISS1, KL, KLHL35,
KLK11, KRT23, LGALS9, LITAF, LRG1, LRRN4, LTC4S, LTF, LUC7L, LY86, LYL1, MDK, MFAP5, MRM1, MRPL33, MS4A4E, MS4A5, MT1M, MT1X, MYL3, NAPEPLD, NCOA6, NFIX, NIPA1, NOL3,
NUDT18, NUTM2F, OR1M1, OR2A1, OR2A5, OR2I1, OR5P2, OXGR1, P2RX3, PCDHGA2, PCDHGA9, PCDHGB4, PHACTR1, PHF20, PHYHD1, PIGZ, PIWIL1, PLIN1, PLN, PPP1R1B, PRDM1, PRDM13, PRG2, PTGIS, PTPRQ,
PXDC1, RAB35, RFPL2, RGS7, RHCG, RIMBP3C, RPL27, RRAD, SCGN, SCNN1G, SELENOO, SEPTIN12, SGCG, SKOR2, SLC10A1, SLC22A11, SLC25A4, SLC28A3, SLITRK6, SNU13, SOST, SOSTDC1, SPA17, SPACA5, SPAG8,
SPINK6, SPMIP7, SRPX2, SULT1A2, SUN1, TEX12, TEX13C, TEX26, TGM5, TIGD3, TIGIT, TMBIM4, TMEM212, TMEM233, TMEM45A, TOPAZ1, TP53AIP1, TRPV5, TSKS, TTC17, TTR, UMOD, VBP1, VSIG10L, WDR87,
ZFP57, ZNF285, ZNF382, ZNF396, ZNF628, ZNF81, ZP1, ZSWIM2
